Organism: Homo sapiens
Source: Enrichr library HDSigDB Human 2021
Set type: gene signatures collected for Huntington's disease research
Resource: https://www.hdinhd.org/

Genes (226):
ABHD1, ABHD17B, ABLIM1, ABLIM3, ACTL6B, ADAMTS18, AGER, AGFG2, ANKS3, AP2A1, ARF5, AS3MT, BCL2L11, BLOC1S6, BRD8, CA8, CALM2, CALM3, CAMK4, CBFA2T3, CCDC63, CCDC88C, CCNJL, CDON, CEMIP,
CEMIP2, CEP164, CFAP300, CHL1, CIDEA, CISD2, CLDN34, CLPTM1, CLVS1, CNNM1, CNTN4, COL27A1, COX7B2, CSMD3, CTTNBP2, DACH2, DAGLB, DCTN4, DECR1, DENND6B, DMPK, DNMT3A, DTX1, EIF2S2, EPB41L1,
EPB41L4A, EPB41L4B, EXD1, EXTL3, EYA2, FABP7, FAM227B, FANCF, FGD4, FHIP2A, FKRP, FRMD6, FSCN1, GALC, GCNT1, GOLGA7B, GOLM2, GREB1, GSG1L, GZMM, HMCN1, HOMER2, HYOU1, IFT46, IGF1R,
IGSF9B, IL20RB, IRF3, ISOC1, JAG1, KCNC1, KCNIP2, KCNJ11, KIRREL3, KLHL32, KRT24, LAMC2, LEMD1, LPCAT1, LRBA, LSM8, MANBA, MAP1A, MAPKBP1, MATN4, MBTPS2, MED13L, MED29, MIOS, MMP24,
MON2, MSS51, MYH7B, MYT1L, NAB1, NADSYN1, NAV2, NCOR2, NECAB1, NECAB3, NEDD4L, NOC3L, NOL4, NOL4L, NOL7, NOSIP, NT5C1B, NT5C1B-RDH14, NUP210, NUP62, NXN, OPALIN, PALM2AKAP2, PCDH1, PCOLCE,
PFN1, PHF20, PI4KA, PIGT, PIK3R1, PLA2G4E, PLEKHG4, PNMA8B, POFUT3, POGZ, PRKAG2, PRKD2, PRMT3, PRUNE2, PTTG1, PTTG2, PTTG3P, PUS7, PXDN, RAD23B, RASSF2, RB1, RBM28, RBM39, RHOV,
RIOK3, RNF122, RNF41, RNLS, RPAP1, RPL13A, RPS9, RSPH10B, RSPH10B2, RUNX1T1, RYR2, RYR3, S100A6, SAAL1, SCAF1, SDC4, SDK1, SEMA6D, SERGEF, SHOC2, SIK2, SIK3, SLC20A1, SLIT3, SMPD4,
SNRPN, SNURF, SNX22, SORBS1, SOX11, SPEG, SPIRE1, SRC, SSBP2, ST14, ST8SIA3, STAP2, STK35, STX3, SULT2B1, SVEP1, SYNDIG1L, SYNM, SYT17, SYTL2, TECPR1, TENM2, TESC, TEX14, TLE1,
TMCO6, TMEM143, TMEM267, TMEM63C, TMEM87A, TNIK, TOMM7, TOP2A, TRAPPC6A, TSC22D1, TTI2, UBLCP1, UMAD1, USP8, VWA7, YY2, ZBTB44, ZFTA, ZIC4, ZMYND8, ZNF266, ZNF45, ZNF561, ZNF562, ZNF592,
ZSCAN29

Set: Genes Up-Regulated In Expression In Cerebellum Of 6 Mon Ataxin-2 KO Spinocerebellar Ataxia 2 Mice GSE55177
Study: GSE55177
